# CPC008 MCF7 24H-ncgc00167094-01-10.0

Organism: Homo sapiens
Source: Enrichr library LINCS L1000 Chem Pert
Set type: genes differentially expressed after treatment with a drug or compound
Resource: https://clue.io/

Up-regulated or higher (109):
- ABCC5 (ATP binding cassette subfamily C member 5)
- ADCYAP1 (adenylate cyclase activating polypeptide 1)
- ADH5 (alcohol dehydrogenase 5 (class III), chi polypeptide)
- AKIRIN2-AS1
- ALG12 (ALG12 alpha-1,6-mannosyltransferase)
- AMACR (alpha-methylacyl-CoA racemase)
- ANGEL2 (angel homolog 2)
- AQP7 (aquaporin 7)
- ARHGAP19 (Rho GTPase activating protein 19)
- ARHGEF10 (Rho guanine nucleotide exchange factor 10)
- ARHGEF3 (Rho guanine nucleotide exchange factor 3)
- ARIH1 (ariadne RBR E3 ubiquitin protein ligase 1)
- ASMTL (acetylserotonin O-methyltransferase like)
- ATP2B1 (ATPase plasma membrane Ca2+ transporting 1)
- ATRAID (all-trans retinoic acid induced differentiation factor)
- ATXN2L (ataxin 2 like)
- BHLHE40 (basic helix-loop-helix family member e40)
- BIN3-IT1 (BIN3 intronic transcript 1)
- BNIP1 (BCL2 interacting protein 1)
- C1QA (complement C1q A chain)
- C5 (complement C5)
- CAPN10 (calpain 10)
- CAPRIN1 (cell cycle associated protein 1)
- CCDC30 (coiled-coil domain containing 30)
- CCND2 (cyclin D2)
- CCNL1 (cyclin L1)
- CDC42EP4 (CDC42 effector protein 4)
- CDHR1 (cadherin related family member 1)
- CDV3 (CDV3 homolog)
- CEP104 (centrosomal protein 104)
- CEP76 (centrosomal protein 76)
- CFH (complement factor H)
- CHP2 (calcineurin like EF-hand protein 2)
- COL4A3 (collagen type IV alpha 3 chain)
- COMMD8 (COMM domain containing 8)
- COPS7B (COP9 signalosome subunit 7B)
- COPS8 (COP9 signalosome subunit 8)
- CPD (carboxypeptidase D)
- CRIM1 (cysteine rich transmembrane BMP regulator 1)
- CYP2W1 (cytochrome P450 family 2 subfamily W member 1)
- DECR2 (2,4-dienoyl-CoA reductase 2)
- DIMT1 (DIM1 rRNA methyltransferase and ribosome maturation factor)
- DNTTIP2 (deoxynucleotidyltransferase terminal interacting protein 2)
- DPM2 (dolichyl-phosphate mannosyltransferase subunit 2, regulatory)
- DTL (denticleless E3 ubiquitin protein ligase adapter)
- DTX2 (deltex E3 ubiquitin ligase 2)
- EIF4E (eukaryotic translation initiation factor 4E)
- ELF5 (E74 like ETS transcription factor 5)
- EPOR (erythropoietin receptor)
- EPS8L1 (EPS8 signaling adaptor L1)
- ERLIN1 (ER lipid raft associated 1)
- FAM149B1 (family with sequence similarity 149 member B1)
- FNDC11 (fibronectin type III domain containing 11)
- FOXC2 (forkhead box C2)
- GAPDH (glyceraldehyde-3-phosphate dehydrogenase)
- GRHPR (glyoxylate and hydroxypyruvate reductase)
- HLF (HLF transcription factor, PAR bZIP family member)
- HNRNPDL (heterogeneous nuclear ribonucleoprotein D like)
- HNRNPH2 (heterogeneous nuclear ribonucleoprotein H2)
- HSPA13 (heat shock protein family A (Hsp70) member 13)
- IDUA (alpha-L-iduronidase)
- IFNW1 (interferon omega 1)
- IPO9 (importin 9)
- KCNK7 (potassium two pore domain channel subfamily K member 7)
- KCNQ2 (potassium voltage-gated channel subfamily Q member 2)
- KHDRBS3 (KH RNA binding domain containing, signal transduction associated 3)
- KLHL22 (kelch like family member 22)
- KRT5 (keratin 5)
- LAMP2 (lysosome associated membrane protein 2)
- LGR4 (leucine rich repeat containing G protein-coupled receptor 4)
- LMO4 (LIM domain only 4)
- LMX1B (LIM homeobox transcription factor 1 beta)
- LOX (lysyl oxidase)
- MLEC (malectin)
- MVB12B (multivesicular body subunit 12B)
- MYCBP (MYC binding protein)
- NCK1 (NCK adaptor protein 1)
- NPR1 (natriuretic peptide receptor 1)
- NPRL3 (NPR3 like, GATOR1 complex subunit)
- NR3C1 (nuclear receptor subfamily 3 group C member 1)
- NR3C2 (nuclear receptor subfamily 3 group C member 2)
- NRXN2 (neurexin 2)
- OTOF (otoferlin)
- PARM1 (prostate androgen-regulated mucin-like protein 1)
- PIGH (phosphatidylinositol glycan anchor biosynthesis class H)
- PLCE1 (phospholipase C epsilon 1)
- PPP6R1 (protein phosphatase 6 regulatory subunit 1)
- PRKX (protein kinase cAMP-dependent X-linked catalytic subunit)
- PROS1 (protein S)
- PRPF18 (pre-mRNA processing factor 18)
- PRY (PTPN13 like Y-linked)
- PSMD10 (proteasome 26S subunit, non-ATPase 10)
- PTK2B (protein tyrosine kinase 2 beta)
- PTPN21 (protein tyrosine phosphatase non-receptor type 21)
- SRCAP (Snf2 related CREBBP activator protein)
- STUM (stum, mechanosensory transduction mediator homolog)
- SYNGR3 (synaptogyrin 3)
- TALDO1 (transaldolase 1)
- TANC2 (tetratricopeptide repeat, ankyrin repeat and coiled-coil containing 2)
- TBC1D1 (TBC1 domain family member 1)
- TGFB3 (transforming growth factor beta 3)
- TM9SF1 (transmembrane 9 superfamily member 1)
- UBQLN2 (ubiquilin 2)
- XK (X-linked Kx blood group antigen, Kell and VPS13A binding protein)
- ZNF783 (zinc finger protein 783)
- ZNHIT2 (zinc finger HIT-type containing 2)
- ZWINT (ZW10 interacting kinetochore protein)
- ZXDB (zinc finger X-linked duplicated B)
- ZXDC (ZXD family zinc finger C)

Down-regulated or lower (93):
- ATP2A3 (ATPase sarcoplasmic/endoplasmic reticulum Ca2+ transporting 3)
- ABCG1 (ATP binding cassette subfamily G member 1)
- TUBB6 (tubulin beta 6 class V)
- NEDD4L (NEDD4 like E3 ubiquitin protein ligase)
- WIPF2 (WAS/WASL interacting protein family member 2)
- CLEC1B (C-type lectin domain family 1 member B)
- BCLAF1 (BCL2 associated transcription factor 1)
- ARHGAP35 (Rho GTPase activating protein 35)
- ARHGAP28 (Rho GTPase activating protein 28)
- CNOT4 (CCR4-NOT transcription complex subunit 4)
- ASGR1 (asialoglycoprotein receptor 1)
- NALF2 (NALCN channel auxiliary factor 2)
- PDIA6 (protein disulfide isomerase family A member 6)
- ATP2B2 (ATPase plasma membrane Ca2+ transporting 2)
- MNAT1 (MNAT1 component of CDK activating kinase)
- CISD1 (CDGSH iron sulfur domain 1)
- SKIC8 (SKI8 subunit of superkiller complex)
- FAM117A (family with sequence similarity 117 member A)
- IGFBP2 (insulin like growth factor binding protein 2)
- CD3G (CD3 gamma subunit of T-cell receptor complex)
- EIF5B (eukaryotic translation initiation factor 5B)
- CDKN2A (cyclin dependent kinase inhibitor 2A)
- PTPRK (protein tyrosine phosphatase receptor type K)
- DNASE2 (deoxyribonuclease 2, lysosomal)
- CD4 (CD4 molecule)
- CENPM (centromere protein M)
- NRCAM (neuronal cell adhesion molecule)
- GAR1 (GAR1 ribonucleoprotein)
- RASGRF1 (Ras protein specific guanine nucleotide releasing factor 1)
- RPL39L (ribosomal protein L39 like)
- TMEM267 (transmembrane protein 267)
- AMZ2 (archaelysin family metallopeptidase 2)
- BFAR (bifunctional apoptosis regulator)
- CXCR3 (C-X-C motif chemokine receptor 3)
- CCZ1 (CCZ1 vacuolar protein trafficking and biogenesis associated)
- ID2 (inhibitor of DNA binding 2)
- FLT1 (fms related receptor tyrosine kinase 1)
- EIF4A1 (eukaryotic translation initiation factor 4A1)
- CNOT3 (CCR4-NOT transcription complex subunit 3)
- DSC2 (desmocollin 2)
- LRRC41 (leucine rich repeat containing 41)
- CLEC5A (C-type lectin domain containing 5A)
- SIRAL2 (SIR2 antiphage like 2)
- MLLT11 (MLLT11 transcription factor 7 cofactor)
- CASP10 (caspase 10)
- DUSP4 (dual specificity phosphatase 4)
- BRF2 (BRF2 general transcription factor IIIB subunit)
- GAPDH (glyceraldehyde-3-phosphate dehydrogenase)
- CA12 (carbonic anhydrase 12)
- CIB2 (calcium and integrin binding family member 2)
- FAR2 (fatty acyl-CoA reductase 2)
- FKBP4 (FKBP prolyl isomerase 4)
- IFNA2 (interferon alpha 2)
- EPRS1 (glutamyl-prolyl-tRNA synthetase 1)
- ALDOC (aldolase, fructose-bisphosphate C)
- FKBP1A (FKBP prolyl isomerase 1A)
- FBRS (fibrosin)
- DENND1B (DENN domain containing 1B)
- CCDC85B (coiled-coil domain containing 85B)
- GPR161 (G protein-coupled receptor 161)
- OPLAH (5-oxoprolinase, ATP-hydrolysing)
- ICAM3 (intercellular adhesion molecule 3)
- UBE2L6 (ubiquitin conjugating enzyme E2 L6)
- EEF1D (eukaryotic translation elongation factor 1 delta)
- DYRK1B (dual specificity tyrosine phosphorylation regulated kinase 1B)
- ATP2B3 (ATPase plasma membrane Ca2+ transporting 3)
- AASDHPPT (aminoadipate-semialdehyde dehydrogenase-phosphopantetheinyl transferase)
- BBS10 (Bardet-Biedl syndrome 10)
- BLVRA (biliverdin reductase A)
- GNPTAB (N-acetylglucosamine-1-phosphate transferase subunits alpha and beta)
- ATOX1 (antioxidant 1 copper chaperone)
- CRB1 (crumbs cell polarity complex component 1)
- IGFBP1 (insulin like growth factor binding protein 1)
- ELAVL1 (ELAV like RNA binding protein 1)
- DENND3 (DENN domain containing 3)
- ADRB3 (adrenoceptor beta 3)
- GUCY1A2 (guanylate cyclase 1 soluble subunit alpha 2)
- CD6 (CD6 molecule)
- GFAP (glial fibrillary acidic protein)
- CNOT8 (CCR4-NOT transcription complex subunit 8)
- PTMA (prothymosin alpha)
- CA5BP1 (carbonic anhydrase 5B pseudogene 1)
- CCT8L2 (chaperonin containing TCP1 subunit 8 like 2)
- NRSN2 (neurensin 2)
- ABCC2 (ATP binding cassette subfamily C member 2)
- RETREG2 (reticulophagy regulator family member 2)
- CRK (CRK proto-oncogene, adaptor protein)
- C6orf62 (chromosome 6 open reading frame 62)
- ANKRD36BP2 (ankyrin repeat domain 36B pseudogene 2)
- BABAM2 (BRISC and BRCA1 A complex member 2)
- ASMT (acetylserotonin O-methyltransferase)
- ERBB3 (erb-b2 receptor tyrosine kinase 3)
- CCNC (cyclin C)
